CPC006 AGS 6H-ag14361-25.0
Homo sapiens, Enrichr library LINCS L1000 Chem Pert

Set type: genes differentially expressed after treatment with a drug or compound
Resource: https://clue.io/

Up-regulated or higher (111):
NPR1, CEP68, ST8SIA3, ABCA6, ASB4, CLCN4, ASPH, GPALPP1, COL4A3, PLXNB2, NR4A2, HUNK, TMEM161A, H2BC8, IGFBP1, STK38, PRPF40A, TCF12, HSPG2, LEPR, IGLL1, MARS1, BTBD7, WASHC3, CLEC7A,
PPIA, ATP5PO, IDH3B, NPAS1, RALBP1, POU4F2, JUN, EIF5A, ADCY9, CAPN10, LSM14A, HBB, DTNA, CEP72, PAX4, SEPTIN6, PRDM2, EPS8L1, IL22RA1, ABCA5, ULK2, C2orf68, FZD1, KDM4A, NRXN2,
KIAA0894, ITGA8, EDEM2, ATP2B1, TANK, NPY, CTSZ, B9D2, FBXO9, COPS7B, CTSS, DYNC2LI1, HAVCR1, BIRC5, IDH3A, TFPI, LOX, CDC42EP4, IER3IP1, PPFIBP2, SOS2, IL16, ALG12, COPS8, BMP2,
PPP6R1, STUM, MRPL24, CDC14B, AKAP13, KLHL35, GUF1, PTMA, DPF2, PGGT1B, KCNK5, MIA2, RBCK1, ENSA, CLIP1, DTX2, TBC1D1, HNRNPA3, RENBP, PREPL, P2RY2, CHD8, CLU, NMT1, CASP1,
DRP2, PRDM4, ITGB5, HUS1, PTPN21, JMJD7, ABCC5, ATP2A3, NPRL3, IFNGR1, NOS2

Down-regulated or lower (105):
- ASB1 (ankyrin repeat and SOCS box containing 1)
- SSTR3 (somatostatin receptor 3)
- ANKRD36BP2 (ankyrin repeat domain 36B pseudogene 2)
- DDX46 (DEAD-box helicase 46)
- DENR (density regulated re-initiation and release factor)
- BTG3 (BTG anti-proliferation factor 3)
- CSRP1 (cysteine and glycine rich protein 1)
- COPS8 (COP9 signalosome subunit 8)
- NTRK2 (neurotrophic receptor tyrosine kinase 2)
- ELAVL1 (ELAV like RNA binding protein 1)
- SQOR (sulfide quinone oxidoreductase)
- SLC38A6 (solute carrier family 38 member 6)
- CLBA1 (clathrin binding box of aftiphilin containing 1)
- CYP3A43 (cytochrome P450 family 3 subfamily A member 43)
- SOX11 (SRY-box transcription factor 11)
- ERC2 (ELKS/RAB6-interacting/CAST family member 2)
- DIP2A (DIP2 acetate--CoA ligase A)
- SRGN (serglycin)
- GNA15 (G protein subunit alpha 15)
- SPPL2B (signal peptide peptidase like 2B)
- C2CD2 (C2 calcium dependent domain containing 2)
- OPLAH (5-oxoprolinase, ATP-hydrolysing)
- PLXNA1 (plexin A1)
- AMPD2 (adenosine monophosphate deaminase 2)
- ASS1 (argininosuccinate synthase 1)
- CDK6 (cyclin dependent kinase 6)
- GRB10 (growth factor receptor bound protein 10)
- KLHL21 (kelch like family member 21)
- ACAT1 (acetyl-CoA acetyltransferase 1)
- DDX17 (DEAD-box helicase 17)
- SPAG7 (sperm associated antigen 7)
- NUP93 (nucleoporin 93)
- SIKE1 (suppressor of IKBKE 1)
- MOK (MOK protein kinase)
- ATXN3L (ataxin 3 like)
- ATP2C1 (ATPase secretory pathway Ca2+ transporting 1)
- RGS5 (regulator of G protein signaling 5)
- ECEL1 (endothelin converting enzyme like 1)
- POLR3F (RNA polymerase III subunit F)
- ATP2B2 (ATPase plasma membrane Ca2+ transporting 2)
- PLP1 (proteolipid protein 1)
- SLC22A1 (solute carrier family 22 member 1)
- FPR3 (formyl peptide receptor 3)
- CCHCR1 (coiled-coil alpha-helical rod protein 1)
- CCZ1 (CCZ1 vacuolar protein trafficking and biogenesis associated)
- PLOD2 (procollagen-lysine,2-oxoglutarate 5-dioxygenase 2)
- PSMA7 (proteasome 20S subunit alpha 7)
- RNASEH2A (ribonuclease H2 subunit A)
- SLC30A10 (solute carrier family 30 member 10)
- PLXDC1 (plexin domain containing 1)
- PODXL (podocalyxin like)
- TNFRSF4 (TNF receptor superfamily member 4)
- NQO2 (N-ribosyldihydronicotinamide:quinone dehydrogenase 2)
- CACYBP (calcyclin binding protein)
- DNM3 (dynamin 3)
- HEG1 (heart development protein with EGF like domains 1)
- IGFBP3 (insulin like growth factor binding protein 3)
- DPH5 (diphthamide biosynthesis 5)
- SMYD3 (SET and MYND domain containing 3)
- RFPL2 (ret finger protein like 2)
- RPL18 (ribosomal protein L18)
- ADAM20 (ADAM metallopeptidase domain 20)
- ATP6V1D (ATPase H+ transporting V1 subunit D)
- CENPE (centromere protein E)
- GGA1 (golgi associated, gamma adaptin ear containing, ARF binding protein 1)
- SLC3A2 (solute carrier family 3 member 2)
- TATDN2 (TatD DNase domain containing 2)
- DENND3 (DENN domain containing 3)
- SLC29A1 (solute carrier family 29 member 1 (Augustine blood group))
- STAMBP (STAM binding protein)
- NIT1 (nitrilase 1)
- RAE1 (ribonucleic acid export 1)
- MBOAT7 (membrane bound acylglycerophosphatidylinositol O-acyltransferase MBOAT7)
- HROB (homologous recombination factor with OB-fold)
- ASGR2 (asialoglycoprotein receptor 2)
- CDK10 (cyclin dependent kinase 10)
- PLS3 (plastin 3)
- HGS (hepatocyte growth factor-regulated tyrosine kinase substrate)
- RAB31 (RAB31, member RAS oncogene family)
- GFI1B (growth factor independent 1B transcriptional repressor)
- CDK5R1 (cyclin dependent kinase 5 regulatory subunit 1)
- SRC (SRC proto-oncogene, non-receptor tyrosine kinase)
- SPN (sialophorin)
- RPL31 (ribosomal protein L31)
- SLC22A5 (solute carrier family 22 member 5)
- AGK (acylglycerol kinase)
- STAT5B (signal transducer and activator of transcription 5B)
- BECN1 (beclin 1)
- DIAPH3 (diaphanous related formin 3)
- GNPDA1 (glucosamine-6-phosphate deaminase 1)
- SOD2 (superoxide dismutase 2)
- PCM1 (pericentriolar material 1)
- CCT8L2 (chaperonin containing TCP1 subunit 8 like 2)
- RFX1 (regulatory factor X1)
- ABCD3 (ATP binding cassette subfamily D member 3)
- BCAT2 (branched chain amino acid transaminase 2)
- FAM120A (family with sequence similarity 120 member A)
- SQLE (squalene epoxidase)
- CDC27 (cell division cycle 27)
- ATF7IP (activating transcription factor 7 interacting protein)
- ICAM3 (intercellular adhesion molecule 3)
- SLC38A7 (solute carrier family 38 member 7)
- JADE2 (jade family PHD finger 2)
- ADGRB3 (adhesion G protein-coupled receptor B3)
- PPIG (peptidylprolyl isomerase G)
